Gene set: CPC006 PC3 24H-yk 4-279-10.0
Species: Homo sapiens
Database: Enrichr library LINCS L1000 Chem Pert
Set type: genes differentially expressed after treatment with a drug or compound
Resource: https://clue.io/

Up-regulated or higher (45):
- ACAA2 (acetyl-CoA acyltransferase 2)
- ANXA11 (annexin A11)
- APBA1 (amyloid beta precursor protein binding family A member 1)
- APOA1 (apolipoprotein A1)
- ARHGEF6 (Rac/Cdc42 guanine nucleotide exchange factor 6)
- ARIH1 (ariadne RBR E3 ubiquitin protein ligase 1)
- ATF7IP (activating transcription factor 7 interacting protein)
- BCL7C (BAF chromatin remodeling complex subunit BCL7C)
- BMP10 (bone morphogenetic protein 10)
- C1orf116 (chromosome 1 open reading frame 116)
- CARMIL1 (capping protein regulator and myosin 1 linker 1)
- CCND2 (cyclin D2)
- CCR1 (C-C motif chemokine receptor 1)
- CDK10 (cyclin dependent kinase 10)
- CDKN1B (cyclin dependent kinase inhibitor 1B)
- CLCNKB (chloride voltage-gated channel Kb)
- CLDN15 (claudin 15)
- CLDN7 (claudin 7)
- CYP51A1 (cytochrome P450 family 51 subfamily A member 1)
- DAXX (death domain associated protein)
- DCTN5 (dynactin subunit 5)
- DYRK2 (dual specificity tyrosine phosphorylation regulated kinase 2)
- DYSF (dysferlin)
- ECEL1 (endothelin converting enzyme like 1)
- EIF4ENIF1 (eukaryotic translation initiation factor 4E nuclear import factor 1)
- ELF5 (E74 like ETS transcription factor 5)
- EMC7 (ER membrane protein complex subunit 7)
- EPOR (erythropoietin receptor)
- ERG (ETS transcription factor ERG)
- ERG28 (ergosterol biosynthesis 28 homolog)
- FAM149B1 (family with sequence similarity 149 member B1)
- H2BC4 (H2B clustered histone 4)
- INKA2 (inka box actin regulator 2)
- MTMR7 (myotubularin related protein 7)
- NTRK2 (neurotrophic receptor tyrosine kinase 2)
- OXCT1 (3-oxoacid CoA-transferase 1)
- PDE4DIP (phosphodiesterase 4D interacting protein)
- PHKB (phosphorylase kinase regulatory subunit beta)
- PNP (purine nucleoside phosphorylase)
- RPN1 (ribophorin I)
- SGF29 (SAGA complex associated factor 29)
- SLC14A2 (solute carrier family 14 member 2)
- SMNDC1 (survival motor neuron domain containing 1)
- TAF1A (TATA-box binding protein associated factor, RNA polymerase I subunit A)
- TSKU (tsukushi, small leucine rich proteoglycan)

Down-regulated or lower (39):
CLTC, CHRNA4, CNOT4, ATP6V0A1, FXYD3, DUSP3, KIAA0319L, CES3, IRF5, ERO1A, MYL9, KCND3, ACTB, ENPP1, CALCRL, TMEM230, CARD10, MVB12B, ADGRE3, RUVBL1, ADI1, AMD1, ANO10, SYPL1, LSR,
REEP5, CDC16, AMACR, IKBKE, TM9SF3, FERMT2, FOLH1, TRAM2, CALHM2, CDC14B, NAV2, CHRNE, HNRNPL, BCL6
